Organism: Homo sapiens
Source: Harmonizome dataset CM4AI KOLF21J CRISPRi Gene Perturbation Atlas
Set type: gene perturbation
Association: gene-gene perturbation associations by differential expression of gene A following perturbation of gene B
Measurement: gene expression by RNA-seq

Increased expression (314):
BMX CDKN2B BMP8B FCER2 MAGIX TAPBPL RBM20 SCNN1B FOXN4 ZNF324B DYNAP SIRPB2 STAB2 HPR NPNT PTGDR MAMDC4 ARHGEF38 CXCR2 SLITRK1 CHRFAM7A ICAM4 CSF1R PLAAT4 ADAMTS18
SP6 SHD RHEX TERB1 SLC25A34 TLDC2 LRRC25 OR6A2 LMX1B SPAG8 GPR52 SLC6A3 NPAP1 BSND HEATR9 MYL4 PRR22 SLC6A7 GPAT2 ARHGDIB SLC22A16 DNAJC5 TACR2 PLEKHG7 LRRD1
PRL DNAJC5G PPBP SERPINE1 MUSK OPRL1 KCNMB1 HCRTR2 C11orf87 CA9 TPSD1 LCN15 KCNE4 CLPTM1 C6orf58 BMP5 CNTNAP4 LUZP4 ADTRP DDN NOD2 CPLX1 DRICH1 CLEC19A CPLX4
MTSS2 LOC124906892 MCHR2 ELOVL3 CEACAM8 CYP2C8 OR1C1 ASB4 BDKRB2 DOK2 REP15 DYNLRB2 GATA3 NECTIN4 DERPC HTD2 SLC71A1 CFAP276 DIPK1C CABCOCO1 CLXN CBLIF PLAAT2 GPRASP3 G6PC1
SLURP2 TMEM275 PARVG CLEC6A CNGA4 TLR8 TACSTD2 MSX2 PTP4A1 NXPE4 DMP1 PTPRC CDX2 ZNF436 NKX3-2 HHEX TFEC ZAN ESR1 HNF1B MOV10L1 ABCB11 LRRC71 C7orf57 TSPO2
CELA2A PIWIL1 FAM186A ZNF257 KLRF1 SPDYE6 ERVV-1 HMGCS2 ABCA10 SUN3 ZIM2 TBC1D26 PSPC1 DMTN ZGLP1 MAEL POU3F2 C1orf105 APOL1 OR13G1 AQP1 CYP2C19 MT1G IBSP DAND5
CRYBB2 ZC3H12D RIPPLY2 EDN2 TBXA2R TAF7L TIGD3 CST4 SCML4 EBLN1 FATE1 ALOXE3 TAT CEACAM16 KRT17 THBD HHATL MORC1 TFAP2A NPPA VWA7 AQP6 APOL6 EOMES FAM180A
NRGN GOLGA8Q LOXL4 FOXG1 CPO PPP1R27 ESPNL SLC17A6 CD22 PCDHGA12 WAS BTBD16 SMCO3 HRG DHRS9 MEIG1 RBP3 KRTAP13-4 RAB7B MEIOB AHSG KCTD5 CD8A KCNA2 OSR1
SERPINB3 TNS2 LAMP3 GREM1 SERPINB8 POU4F1 ZDHHC18 TJP1 EPSTI1 TNFRSF11B LURAP1L GSTCD CERS3 TTC13 KCND2 PTPRG APBA1 MFHAS1 FAM114A2 ME1 GLUL HACD4 SIN3A ATP2B1 TLL2
KLF15 IMPA1 KATNAL1 STARD9 GSDME ZC3HAV1 C4orf50 BBIP1 SPRED1 MAP1A B4GALT7 DCUN1D4 ACAP3 AKR1B1 BNC2 TBC1D19 TRIM36 DHX30 UTS2B ADGRE3 PTGER1 LCP1 TMEM45A CEP290 ABCC9
TMEM245 CSRNP2 WDR46 FAM241A SENP5 DHX9 KALRN SEMA3E ASF1A USP14 MTARC1 ECT2L CCND1 EZH2 RAI14 FSIP1 PCLO FBXO16 TM9SF1 MYPOP STXBP5L LIAT1 BCAT1 ZNF562 CLDND1
ATP9B HACL1 CDC20 RFX4 TSPAN16 CXCL14 PRSS53 CTRL NLRP14 TRAFD1 MEOX2 PROSER2 HNRNPK AP2A1 HGSNAT IFIH1 CD46 HDAC5 CLIP2 PDZD8 SLC48A1 TLK1 KCNQ5 MVK PABPC1
HECTD4 B4GALT6 MAN2A1 DUSP18 SUZ12 PRPF40B ZNF26 APLP2 ADORA1 CCDC63 POLD1 CASTOR1 ABCG4 NEK4

Decreased expression (140):
ACSM3 PSMD1 CHRNB4 NTSR1 MEGF9 TUSC2 TCL1A C1orf202 ALKAL1 ADPRHL1 RHBDL2 DEUP1 NEURL1 ICOSLG SLX4 SHOX2 USP28 FGF23 HTR6 FER1L6 TAF9 PIGZ CISH KLHL35 WBP2NL
PRSS22 CDC20B LRRTM1 ODAPH ADAM12 TCAP ANKRD55 PAX5 C2orf80 ANKS4B PPP1R14C IL1A IL18 XK GABRA1 HES3 ZEB2 TMEM176B RASSF10 CPLANE2 ARL5B PSMB1 LRP1 ZNF572 RPL7
NKD2 ECH1 GRIN3A PLAT HYAL1 NDUFA3 EHBP1 DENND10 PIWIL2 TRIM39 TOX4 RPL6 IER5L TBC1D9 PCDHGA8 RBM34 SKIC3 CCDC8 EFEMP1 ANXA11 RASAL1 EXOSC7 FAABTP CNBD1 CSNK1D
LMO7 DMKN MMADHC ZNF362 H2BC10 CYP7B1 MFSD6L ANLN ZBTB34 RIC3 ZDBF2 FGFR3 SLC35D2 SNRPA1 KIF5A SHKBP1 FERMT1 IDUA COX19 SAP130 TRAPPC4 LDHB M6PR IMPDH2 SLC35B4
SLC25A13 NKRF ASPG DARS2 IRAK2 ARIH2 GNB2 SLC19A1 C17orf75 TAFAZZIN BMP4 FBXO43 EME2 TOPORS CCAR1 ERG28 DPH6 ARGLU1 SDHC CCDC92B MME SEMA6D C9orf153 HDHD2 SLC25A6
ITM2B STX17 IDH2 RPS27L SAP30 CTNNBL1 RBFA ZNF655 C21orf91 CFL1 EIF2B3 TRIM62 SH2D4A ETS1 ZNHIT3

Gene list: TPP1
tripeptidyl peptidase I. This gene encodes a member of the sedolisin family of serine proteases. The protease functions in the lysosome to cleave N-terminal tripeptides from substrates, and has weaker endopeptidase activity. It is synthesized as a catalytically-inactive enzyme which is activated and auto-proteolyzed upon acidification. Mutations in this gene result in late-infantile neuronal ceroid lipofuscinosis, which is associated with the failure to degrade specific neuropeptides and a subunit of ATP synthase in the lysosome. [provided by RefSeq, Jul 2008] (NCBI Entrez Gene Database, 1200)
